CRCGN016_MCF10A.TP53.M_24H:E21
Homo sapiens, Harmonizome dataset Carcinogenome Chemical Perturbation Carcinogenicity Signatures

clotrimazole 10.98 um perturbation at 24 h in MCF10A.TP53.M (Carcinogenome)

Set type: small molecule perturbation
Association: gene-small molecule perturbation associations by differential expression of gene following small molecule perturbation
Measurement: gene expression by L1000 assay

Increased expression (190):
PCK2, TXNRD1, MTHFD2, HMOX1, AARS1, PYCR1, GLRX, CTSL, PSAT1, PHGDH, CHAC1, XPOT, GFPT1, ASNS, EIF4EBP1, TRIB3, GARS1, SLC7A11, ALAS1, SLC1A4, SQSTM1, RBKS, SHMT2, POLD4, GAA,
ABHD4, SLC3A2, YARS1, CARS1, LOC128125814, CXCL2, SSBP2, VSIG2, ECH1, ATF4, PRAF2, DDIT4, HMGCL, DNAJB2, P4HA2, EDEM1, HBA1, SLC1A5, LRP10, NARS1, TARS1, GTPBP2, TWF2, CCDC92, FYN,
NUCB2, GRB10, C2CD2, WARS1, CCNA1, NLRP4, SARS1, FAH, IL1B, TERF2IP, MARS1, PPARG, EGR1, ARHGEF2, STC2, IARS1, HAX1, LOC102724560, ACAA1, CEBPG, CDPF1, ABHD6, UGDH, HERPUD1, DECR1,
SLC67A1, TCTN1, MLLT11, COLGALT2, DNAJC12, HMBOX1, MAP7, FNDC4, SLC43A1, SOCS2, CASK, ACTMAP, SPG11, TES, IER3, CNDP2, WIPI1, TXLNA, ACSS3, GSTZ1, G0S2, EPRS1, SIL1, APBB2, AKTIP,
AGL, SLC35B1, SHC1, HMGA2, IBTK, S100P, STUB1, MKNK2, IFT88, IFRD1, GOLT1A, ORAI3, WFS1, GALE, NFE2L1, LYPLA1-TCEA1, RELB, ACY1, NRDC, SLC2A10, MSRA, PCCB, ACADVL, ZCCHC8, RPS6KA2,
STAMBP, DNAJC1, NAMPT, CERS2, CHIC2, BAX, METTL25B, NCK2, IGHMBP2, NPIPB5, ITM2A, NIT1, KRCC1, ACTC1, GDF5, ALDH2, SRPK3, TIPARP, NUPR1, PKIG, SSR4, CHMP4B, KMT5B, ERP29, GNAI2,
SLC39A14, RBCK1, RAB11FIP2, AGTPBP1, TSKU, SETD5, ANKRD11, INHBE, P4HB, TALDO1, HSD11B1, LOC114841035, PLIN2, INPP1, TSTD1, HSPA5, WIF1, ZCWPW1, EBI3, SLC6A9, GOLGA8N, OSBPL9, BAMBI, ATF3, CAMTA2,
HDLBP, HBEGF, FDXR, IL1A, MYH9, UBE2L6, TM9SF3, GMPPA, WDR19, P3H1, RNF103, GK, RAB21, SERPINE1, UNC13D

Decreased expression (316):
DCK, PCNA, ADRB2, STMN1, PRR15L, CDC45, TUBB6, POLE2, MCM3, PSRC1, HOXA5, NUP85, MYBL2, HSPA8, SMNDC1, CDC20, RFC2, GINS3, GOLT1B, ISOC1, FEN1, GMNN, RECQL, GRWD1, BIRC5,
MSH2, GADD45B, HERC6, CDK1, LINS1, SPC25, DSN1, ERCC6L, GTF2A2, RAD51AP1, SRSF2, CORO1A, GINS2, PLSCR1, BAG3, TMEM51, RBL1, RFC3, MAD2L1, CYCS, GPR88, CDC6, TK1, HOXC4, RPS6KA4,
SUV39H1, EMP2, ASF1B, SPON1, CHAF1A, MED21, HSPB1, MEIS2, MCM10, CENPI, KIF20A, CCNF, HOXA4, LINC02762, NUSAP1, GPR6, DBR1, TIMM8A, DNMT1, ZDHHC6, STIL, TCF21, NLRP2B, ARHGAP11A, WDHD1,
MYBL1, CCNB1, SMC4, KIF18B, TCEA2, MCM7, BRCA1, DNAJA1, ABHD11, NDC1, MICA, PARP2, ZNF557, DNTTIP2, ZNF318, NSMCE4A, CCNB2, NDUFS3, VANGL1, KIF4A, PYDC1, SST, ITGAE, RTP4, SLC25A5,
SRSF3, CCNA2, DTL, FANCG, HAT1, PGAM4, ANXA11, MCM5, ATP6V0B, GINS1, DSCC1, ELOVL6, MUC16, NUDT15, PHTF2, SDHAF3, ZNF207, CPNE3, PSMB3, QSER1, CENPQ, CRYZ, KIF18A, CDK2, TOMM22,
KBTBD4, PPY, GTPBP8, FIRRM, TMPO, UBR7, NDC80, CRIPT, PLEKHF2, LGALS9C, NCAPD3, XRCC6, NOTCH1, SAMHD1, KIF11, SYNJ2BP, HNRNPM, NUBP2, TRNAU1AP, MCM6, PNLIP, KCNA3, COX16, PLK1, DFFB,
SOCS5, FBXO3, RASSF7, ACTR3B, NUP160, TRIP13, ENC1, SCN7A, IFI44, DEPDC1, SMAD9, NCS1, CENPN, NDUFAF7, CPA1, ATRIP, GCG, SLC25A10, ITGB8, OAT, TOPORS, DNMT3L, WBP11, NUDT1, POLR2K,
NASP, JPT2, ZNF274, PRKAR2B, ATAD2, AURKA, ZWINT, WNT7B, FERRY3, BCL7C, SEC22A, SAP30L, DCTPP1, MIS18BP1, ZMYM1, NEIL3, FOXM1, MCM4, COA3, WDR77, DHX29, CACNB3, SRD5A3, TMEM14A, KPNA5,
SMIM41, HSPA1A, PNLIPRP2, ATG5, NCAPH, CHAF1B, IAPP, PRPF38B, KCTD12, RRM2, RFC5, ANAPC15, EXOSC9, SLC44A4, RGS9BP, CENPM, PARPBP, GCNT2, GABPA, CDC7, DUT, PARP1, RAD54B, GPALPP1, LSM5,
MIS18A, MTAP, MORC3, NRTN, MCMBP, CENPX, LPAR6, ZNF813, POLA2, SYNJ1, NIF3L1, RPP30, PRIM2, KLK8, BZW2, ARHGAP15, ASRGL1, YWHAQ, PCNT, UFD1, TMEM160, SNIP1, CLN3, TMSB10, GTF2F2,
KITLG, TBC1D10C, ZNF675, LRP3, ST14, DBF4, MS4A6A, TICAM1, OSTM1, MAP3K6, RGS19, PRMT7, ZDHHC13, POLD1, CD320, RNF111, CALM2, SLC25A24, CBR3, POLR3F, ARHGDIB, ARL2BP, SNCG, TOPBP1, MED17,
POLD3, MTA2, CSTF1, MRPL44, RACGAP1, NAGA, CCDC134, LRRC40, FGD2, POLR3K, EGLN1, CDC25A, WRAP53, RBM12, WDR76, CTRB1, EXO1, PDCL, HDAC2, RINT1, NUP93, HACD2, TIMCC, DDX47, TEDC2,
CD4, NR3C2, SLFN12, NXN, ITGB3BP, CLEC16A, UBE2C, VRK1, PPIH, CTRL, POLE3, BCAP29, VAV3, SNRNP25, BUB1B, SNU13
